Gene list: CPC003 HCC515 24H-geldanamycin-10.0
Species: Homo sapiens
Database: Enrichr library LINCS L1000 Chem Pert
Set type: genes differentially expressed after treatment with a drug or compound
Resource: https://clue.io/

Up-regulated or higher (86):
RPA2, COL4A3, BSPRY, TAPBPL, AHCYL2, CENPC, KCNK5, CRTAP, COPS7B, SPICE1, ADAP1, PRCP, QKI, TAOK2, MOG, KBTBD11, AGPAT5, FOXM1, DVL1, BAZ2A, VCAM1, LMO4, P2RY13, TCP10L3, KIR3DL1,
CBFA2T2, STIMATE, ICAM2, C11orf71, CFH, IFT74, ZNF586, IFNAR1, RTN3, TCF12, ITGA4, AKR7A2, ARHGAP12, ITIH4, SIGLEC8, CYP1A2, TM4SF1, FBXO24, GPER1, KLK8, LHX1, COPS8, ABI2, TAX1BP1, DPM2,
HOXB8, POLD4, EI24, TJAP1, FFAR2, YRDC, MELK, KARS1, SOS2, PHGDH, AURKA, FSD1, NPRL3, ITCH, SLC25A4, CTSS, HSPH1, DICER1, CBLL1, ANXA2P1, CTSZ, EDA, PPCDC, NREP, CHRDL1,
LSM14A, ULK2, MNAT1, ITGBL1, DTL, IGHM, HSP90B1, APOBEC3A, PDE6G, FNBP1, APOBEC3B

Down-regulated or lower (147):
ZSCAN16, ZNRF4, AKT1, SATB1, RNH1, AP3S2, TGFBR2, ZNF93, GUCY1A2, ZPBP, CALD1, PLXND1, GMIP, GLP2R, DCAKD, CEP83, ABCC3, PTPRC, APOA1, CDK8, ARHGAP26, EIF4EBP1, HES1, ALOX12, CNOT4,
HMGN2, ZNF839, DACH1, CSPG4, GATA1, CARMIL1, PXN, GABRG2, ZNF84, DICER1, ZNHIT1, ASNS, PLXNA1, GAD2, JMJD6, GARNL3, FOLH1, WIPF2, IL1B, ZYX, APP, BHLHE40, ANO10, NTRK2, ZSCAN12,
FHL1, CDC42EP3, EED, H2AC4, C1orf159, FAM149B1, BBX, SSTR3, RFX5, CETN3, HOXC4, OR1D2, RAB31, BCL7A, ARL4D, GPX7, ALAD, GIP, APOE, ALX3, BICC1, ARAP3, BCL2, HCN2, ATF4,
ZNF862, COX5B, DOC2B, NUBP2, CA4, FH, HDAC6, ZP2, POLR1HASP, ESS2, SACK1E, KDM3A, ABCD1, ZRSR2, CAPNS1, DHRS2, H2AC6, ALOX12B, ADAMTS9, BTC, LHX2, CCDC81, EGFR, TRAM2, ASTN1,
FAM50A, CASP10, KCNJ5, CD3E, SLC22A1, SLC37A4, BACH1, DKK3, IKBKE, ELOVL5, UTP25, CIAO3, CRNN, GTF2E2, ABHD5, SH3BP5, BCLAF1, GPX1, OGFRL1, XBP1, SIKE1, CIZ1, HTR3A, PSMG1, EIF2B3,
SMNDC1, KIF14, KHDC4, ESYT1, ARHGAP35, NOLC1, HEMK1, ADCY2, ADGRE3, FAM149A, DPAGT1, ACSBG1, ABCA6, CD36, RAB27A, ATXN7L1, N4BP2L2-IT2, ATP6V1D, PAFAH1B3, ATP2C1, ZZEF1, CASK
